Organism: Homo sapiens
Source: Harmonizome dataset Tahoe Therapeutics Tahoe 100M Perturbation Atlas
Set type: drug perturbation
Association: gene-drug perturbation associations by differential expression of gene following drug perturbation
Measurement: gene expression by RNA-seq

Increased expression (100):
- C3 (complement C3)
- FN1 (fibronectin 1)
- FBF1 (Fas binding factor 1)
- APOB (apolipoprotein B)
- FNDC3B (fibronectin type III domain containing 3B)
- EEF2 (eukaryotic translation elongation factor 2)
- SPTBN1 (spectrin beta, non-erythrocytic 1)
- VEGFA (vascular endothelial growth factor A)
- ROBO1 (roundabout guidance receptor 1)
- ITGA2 (integrin subunit alpha 2)
- LRMDA (leucine rich melanocyte differentiation associated)
- NKD1 (NKD inhibitor of Wnt signaling pathway 1)
- MAP4K4 (mitogen-activated protein kinase kinase kinase kinase 4)
- GPC6 (glypican 6)
- EEF1A1 (eukaryotic translation elongation factor 1 alpha 1)
- FAT1 (FAT atypical cadherin 1)
- ZFAND3 (zinc finger AN1-type containing 3)
- SLC38A2 (solute carrier family 38 member 2)
- AFDN (afadin, adherens junction formation factor)
- TNS1 (tensin 1)
- SAMD4A (sterile alpha motif domain containing 4A)
- PTPRM (protein tyrosine phosphatase receptor type M)
- MDM2 (MDM2 proto-oncogene)
- ITGB1 (integrin subunit beta 1)
- RPL3 (ribosomal protein L3)
- CCNY (cyclin Y)
- MACF1 (microtubule actin crosslinking factor 1)
- DSPP (dentin sialophosphoprotein)
- TNFAIP3 (TNF alpha induced protein 3)
- RERE (arginine-glutamic acid dipeptide repeats)
- SORL1 (sortilin related receptor 1)
- PTPN12 (protein tyrosine phosphatase non-receptor type 12)
- MYH9 (myosin heavy chain 9)
- RBM39 (RNA binding motif protein 39)
- RALGAPA2 (Ral GTPase activating protein catalytic subunit alpha 2)
- KRT8 (keratin 8)
- HSP90AB1 (heat shock protein 90 alpha family class B member 1)
- ABCA1 (ATP binding cassette subfamily A member 1)
- LCOR (ligand dependent nuclear receptor corepressor)
- MAML2 (mastermind like transcriptional coactivator 2)
- TRIO (trio Rho guanine nucleotide exchange factor)
- GPAM (glycerol-3-phosphate acyltransferase, mitochondrial)
- MBNL3 (muscleblind like splicing regulator 3)
- SERPINA3 (serpin family A member 3)
- PEG10 (paternally expressed 10)
- WDR43 (WD repeat domain 43)
- JMJD1C (jumonji domain containing 1C)
- FLNB (filamin B)
- ADAM9 (ADAM metallopeptidase domain 9)
- ITGAV (integrin subunit alpha V)
- NRIP1 (nuclear receptor interacting protein 1)
- VMP1 (vacuole membrane protein 1)
- ZMIZ1 (zinc finger MIZ-type containing 1)
- YAP1 (Yes1 associated transcriptional regulator)
- ASXL1 (ASXL transcriptional regulator 1)
- SEPTIN9 (septin 9)
- TF (transferrin)
- POTEF (POTE ankyrin domain family member F)
- IL6ST (interleukin 6 cytokine family signal transducer)
- ARHGAP9 (Rho GTPase activating protein 9)
- PAPOLA (poly(A) polymerase alpha)
- NEDD4L (NEDD4 like E3 ubiquitin protein ligase)
- MRTFA (myocardin related transcription factor A)
- DOCK4 (dedicator of cytokinesis 4)
- EIF4B (eukaryotic translation initiation factor 4B)
- DSCAM (DS cell adhesion molecule)
- BCL2L1 (BCL2 like 1)
- DENND4A (DENN domain containing 4A)
- HELZ (helicase with zinc finger)
- ABTB3 (ankyrin repeat and BTB domain containing 3)
- KIF1B (kinesin family member 1B)
- ZEB1 (zinc finger E-box binding homeobox 1)
- CTNNA1 (catenin alpha 1)
- CPE (carboxypeptidase E)
- DST (dystonin)
- ACTR3 (actin related protein 3)
- ABI1 (abl interactor 1)
- PSME4 (proteasome activator subunit 4)
- MYO1B (myosin IB)
- DNAH17 (dynein axonemal heavy chain 17)
- TTC28 (tetratricopeptide repeat domain 28)
- NBAS (NBAS subunit of NRZ tethering complex)
- ITIH2 (inter-alpha-trypsin inhibitor heavy chain 2)
- ROCK2 (Rho associated coiled-coil containing protein kinase 2)
- ANKRD1 (ankyrin repeat domain 1)
- HNRNPA1 (heterogeneous nuclear ribonucleoprotein A1)
- EML4 (EMAP like 4)
- MSI2 (musashi RNA binding protein 2)
- APLP2 (amyloid beta precursor like protein 2)
- PCBP2 (poly(rC) binding protein 2)
- MAPK1 (mitogen-activated protein kinase 1)
- PICALM (phosphatidylinositol binding clathrin assembly protein)
- NCOA2 (nuclear receptor coactivator 2)
- CAMTA1 (calmodulin binding transcription activator 1)
- MLLT10 (MLLT10 histone lysine methyltransferase DOT1L cofactor)
- KDM6A (lysine demethylase 6A)
- IQSEC1 (IQ motif and Sec7 domain ArfGEF 1)
- FGA (fibrinogen alpha chain)
- EIF4G1 (eukaryotic translation initiation factor 4 gamma 1)
- TNS3 (tensin 3)

Decreased expression (100):
TPT1, MT2A, GAPDH, RPS24, APOA2, RPS8, AKAP12, RPS6, RPLP1, RPS19, RPL37A, FTL, TMSB10, RPL35A, RPL34, RPL23, HSPA5, ENO1, RPL12, RPLP2, TM4SF1, TIMP1, RPS27A, RPL31, RPS29,
IGFBP1, RPLP0, RPL11, RPS23, RPS12, RPS21, HMGA1, RPL26, RPL37, RPL32, RPL9, RPS14, ACSL4, RPL5, SERPINA1, TFPI, RPS3, FRMD5, RPS13, S100A9, IRF2BP2, KDM3A, H1-0, RPL19, RPS16,
RPL27, RPL36, RPS11, ZMYND8, RPS10, PTMA, S100A10, RPL38, RPL28, EXT1, IFITM1, RPL7A, RPS5, PNRC1, EIF1, MARCKS, CCL20, HSP90B1, RPS25, APOE, IFI6, RPL18, CD55, APOC1, ETFB,
PGK1, RPL8, RPS27, LOC112694756, MYL12A, ANGPTL8, VIM, YWHAZ, RPL30, RACK1, IER3, PLIN2, ARL6IP1, SLC25A36, GNAS, SCD, ERO1A, NDRG1, NPR2, STAU1, CP, RPL36A, RPL17-C18orf32, RPL4, PARP4

Set: Eplerenone_HepG2/C3A
Eplerenone perturbation in HepG2/C3A cell line (Tahoe Therapeutics)
